Organism: Rattus norvegicus
Source: Enrichr library TG GATES 2020
Set type: genes differentially expressed in rat or human cells and tissues after a compound
Resource: https://toxico.nibiohn.go.jp/english/

Genes (141):
- Top2a (DNA topoisomerase II alpha)
- Ms4a6a (membrane spanning 4-domains A6A)
- Csf2rb (colony stimulating factor 2 receptor subunit beta)
- Dact1 (dishevelled-binding antagonist of beta-catenin 1)
- Slc67a2 (solute carrier family 67 member 2)
- Ak1 (adenylate kinase 1)
- Cmss1 (cms1 ribosomal small subunit homolog)
- Kif20b (kinesin family member 20B)
- Hyls1 (HYLS1, centriolar and ciliogenesis associated)
- Knstrn (kinetochore-localized astrin/SPAG5 binding protein)
- Cyp3a9 (cytochrome P450, family 3, subfamily a, polypeptide 9)
- Parpbp (PARP1 binding protein)
- Ifitm3 (interferon induced transmembrane protein 3)
- Cryz (crystallin zeta)
- Sdf2l1 (stromal cell-derived factor 2-like 1)
- Itga9 (integrin subunit alpha 9)
- Gstm7 (glutathione S-transferase, mu 7)
- Xk (X-linked Kx blood group antigen, Kell and VPS13A binding protein)
- Cxcl1 (C-X-C motif chemokine ligand 1)
- Cds1 (CDP-diacylglycerol synthase 1)
- Ltbp1 (latent transforming growth factor beta binding protein 1)
- Pttg1 (PTTG1 regulator of sister chromatid separation, securin)
- Fgl1 (fibrinogen-like 1)
- Cenpk (centromere protein K)
- Mif (macrophage migration inhibitory factor)
- Hsd11b2 (hydroxysteroid 11-beta dehydrogenase 2)
- Ska1 (spindle and kinetochore associated complex subunit 1)
- Stat3 (signal transducer and activator of transcription 3)
- Pcolce (procollagen C-endopeptidase enhancer)
- Trim59 (tripartite motif-containing 59)
- Aldh1b1 (aldehyde dehydrogenase 1 family, member B1)
- Aurka (aurora kinase A)
- Orm1 (orosomucoid 1)
- Cebpd (CCAAT/enhancer binding protein delta)
- Jak3 (Janus kinase 3)
- Ube2c (ubiquitin-conjugating enzyme E2C)
- Sema3c (semaphorin 3C)
- Mki67 (marker of proliferation Ki-67)
- Shcbp1 (SHC binding and spindle associated 1)
- C10h17orf75 (similar to human chromosome 17 open reading frame 75)
- Kif20a (kinesin family member 20A)
- Mpeg1 (macrophage expressed 1)
- Mdc1 (mediator of DNA damage checkpoint 1)
- Tnxb (tenascin XB)
- Cpt1a (carnitine palmitoyltransferase 1A)
- Aldh1a1 (aldehyde dehydrogenase 1 family, member A1)
- Ect2 (epithelial cell transforming 2)
- Slc39a10 (solute carrier family 39 member 10)
- Npdc1 (neural proliferation, differentiation and control, 1)
- Prim1 (DNA primase subunit 1)
- Pdgfra (platelet derived growth factor receptor alpha)
- Macrod1 (mono-ADP ribosylhydrolase 1)
- Fer1l5 (fer-1-like family member 5)
- Tmed3 (transmembrane p24 trafficking protein 3)
- Atp8a1 (ATPase phospholipid transporting 8A1)
- Ptrh1 (peptidyl-tRNA hydrolase 1 homolog)
- Bdh2 (3-hydroxybutyrate dehydrogenase 2)
- Ndufaf1 (NADH:ubiquinone oxidoreductase complex assembly factor 1)
- Adss1 (adenylosuccinate synthase 1)
- Tssc4 (tumor suppressing subtransferable candidate 4)
- Anapc2 (anaphase promoting complex subunit 2)
- Kif22 (kinesin family member 22)
- Dlgap5 (DLG associated protein 5)
- Isg20 (interferon stimulated exonuclease gene 20)
- Colec12 (collectin sub-family member 12)
- Ccnf (cyclin F)
- Socs3 (suppressor of cytokine signaling 3)
- Il1rn (interleukin 1 receptor antagonist)
- Eef1akmt2 (EEF1A lysine methyltransferase 2)
- Gsta3 (glutathione S-transferase alpha 3)
- Cd38 (CD38 molecule)
- Cbx2 (chromobox 2)
- Impa2 (inositol monophosphatase 2)
- Gjc2 (gap junction protein, gamma 2)
- Retreg1 (reticulophagy regulator 1)
- Il7 (interleukin 7)
- Grem2 (gremlin 2, DAN family BMP antagonist)
- Mt2 (metallothionein 2)
- Pira2 (paired-Ig-like receptor A2)
- Cds2 (CDP-diacylglycerol synthase 2)
- Ccnb2 (cyclin B2)
- Klhl24 (kelch-like family member 24)
- Clybl (citramalyl-CoA lyase)
- Spc24 (SPC24 component of NDC80 kinetochore complex)
- Sbspon (somatomedin B and thrombospondin, type 1 domain containing)
- Vldlr (very low density lipoprotein receptor)
- Shisa3 (shisa family member 3)
- Cenpw (centromere protein W)
- Slc6a9 (solute carrier family 6 member 9)
- Cdh17 (cadherin 17)
- Isyna1 (inositol-3-phosphate synthase 1)
- Cdc20 (cell division cycle 20)
- Sphkap (SPHK1 interactor, AKAP domain containing)
- Trib1 (tribbles pseudokinase 1)
- Scyl2 (SCY1 like pseudokinase 2)
- L3hypdh (trans-L-3-hydroxyproline dehydratase)
- Ces1d (carboxylesterase 1D)
- Nusap1 (nucleolar and spindle associated protein 1)
- Itga6 (integrin subunit alpha 6)
- Map7d1 (MAP7 domain containing 1)
- Cdca8 (cell division cycle associated 8)
- Racgap1 (Rac GTPase-activating protein 1)
- Polr1e (RNA polymerase I subunit E)
- Col4a5 (collagen type IV alpha 5 chain)
- Duoxa1 (dual oxidase maturation factor 1)
- Kifc1 (kinesin family member C1)
- Prxl2b (peroxiredoxin like 2B)
- Cyb561 (cytochrome b-561)
- Mfap3 (microfibril associated protein 3)
- Il6st (interleukin 6 cytokine family signal transducer)
- Fabp7 (fatty acid binding protein 7)
- Rfc4 (replication factor C subunit 4)
- Ptgr1 (prostaglandin reductase 1)
- Hecw2 (HECT, C2 and WW domain containing E3 ubiquitin protein ligase 2)
- Gpam (glycerol-3-phosphate acyltransferase, mitochondrial)
- Csf1 (colony stimulating factor 1)
- Ube2t (ubiquitin-conjugating enzyme E2T)
- Psat1 (phosphoserine aminotransferase 1)
- Slc13a5 (solute carrier family 13 member 5)
- Gas6 (growth arrest specific 6)
- Cdkn3 (cyclin-dependent kinase inhibitor 3)
- Tcf19 (transcription factor 19)
- Epb41l1 (erythrocyte membrane protein band 4.1-like 1)
- Aopep (aminopeptidase O)
- Dram1 (DNA-damage regulated autophagy modulator 1)
- Sowaha (sosondowah ankyrin repeat domain family member A)
- Tk1 (thymidine kinase 1)
- Slc13a3 (solute carrier family 13 member 3)
- Ppara (peroxisome proliferator activated receptor alpha)
- Rab3a (RAB3A, member RAS oncogene family)
- Adamtsl2 (ADAMTS-like 2)
- Kif11 (kinesin family member 11)
- Emc9 (ER membrane protein complex subunit 9)
- Wfdc21 (WAP four-disulfide core domain 21)
- Igsf10 (immunoglobulin superfamily, member 10)
- Igfbp2 (insulin-like growth factor binding protein 2)
- Twnk (twinkle mtDNA helicase)
- Elovl6 (ELOVL fatty acid elongase 6)
- Sapcd2 (suppressor APC domain containing 2)
- NAT8F6
- Naa15 (N(alpha)-acetyltransferase 15, NatA auxiliary subunit)

Gene set: 24hr allopurinol
